# BRD-K97274161_N-{2-[benzyl(isopropyl)amino]ethyl}-4-({[(4-methylphenyl)sulfonyl]amino}methyl)benzamide_MCF7_24.0_h_10.0_um

Organism: Homo sapiens
Source: Harmonizome dataset LINCS L1000 CMAP Signatures of Differentially Expressed Genes for Small Molecules
Set type: small molecule perturbation
Association: gene-small molecule associations by differential expression of gene following small molecule perturbation
Measurement: gene expression by L1000 assay

Increased expression (28):
- CALM3 (calmodulin 3)
- CD44 (CD44 molecule (IN blood group))
- DEFA5 (defensin alpha 5)
- DEFA6 (defensin alpha 6)
- DKK3 (dickkopf Wnt signaling pathway inhibitor 3)
- FRY (FRY microtubule binding protein)
- GPNMB (glycoprotein nmb)
- H2AZ2 (H2A.Z variant histone 2)
- IFITM1 (interferon induced transmembrane protein 1)
- IGFBP5 (insulin like growth factor binding protein 5)
- IGKC (immunoglobulin kappa constant)
- LMO3 (LIM domain only 3)
- LTBP2 (latent transforming growth factor beta binding protein 2)
- MDK (midkine)
- MMP1 (matrix metallopeptidase 1)
- MPO (myeloperoxidase)
- RGCC (regulator of cell cycle)
- RNASE1 (ribonuclease A family member 1, pancreatic)
- SFRP4 (secreted frizzled related protein 4)
- SORL1 (sortilin related receptor 1)
- SPARCL1 (SPARC like 1)
- SULF1 (sulfatase 1)
- TIMP1 (TIMP metallopeptidase inhibitor 1)
- TNS3 (tensin 3)
- TRIM2 (tripartite motif containing 2)
- UBE2L6 (ubiquitin conjugating enzyme E2 L6)
- WFDC2 (WAP four-disulfide core domain 2)
- ZNF91 (zinc finger protein 91)

Decreased expression (17):
1060P11.3, AKAP7, ANK3, BMI1, CHSY1, CTTN, DDX3Y, EAPP, FABP5, HSPB8, KRT17, LYPLA1, PLK2, PSMD10, RBM47, TCN1, UBE2A
